Organism: Rattus norvegicus
Source: Enrichr library DrugMatrix
Set type: genes differentially expressed in rat or human cells and tissues after a compound
Resource: https://ntp.niehs.nih.gov/drugmatrix/

Up-regulated or higher (305):
Atp5mf, Ptp4a3, Clpx, Pde4dip, Tcp1, Slc4a3, Mrps25, Rbpms, Cycs, Memo1, Dcn, Rps3a, Fahd2a, Dnpep, Ran, Cxcl9, Optn, Lmod2, Irak1, Mgp, Glrx3, Acyp1, Prps1, Rxrg, Pmpca,
Tyrobp, Bckdhb, Decr1, Eef2, Ldhal1, Lamtor2, Zfp638, Fam120a, Ywhah, Trim35, Ptcd3, Fez2, Kdelr2, Folr1, Adora3, Lypla1, Sltm, Stard7, Enc1, Ndufv2, Cebpd, Med25, Ap1s2, Lcp1, Rpl32,
Col6a1, Ucp2, Htra1, Smad5, Atp5mc3, Rps6, Rpl29, Cryab, Ndufs6, Mtx2, Glod5, Mrpl53, Hnrnpm, Fyco1, Rrad, Rps8, Smim3, Acot13, Cox7b, Calm2, Psme2, Resf1, Klhl41, Lsm5, Fth1,
Tagln, Ttc19, Pcca, Emc10, Arrdc2, Ldhb, Serbp1, Plaat3, Atp5f1c, Sorbs1, Apol9a, Bola3, Wdr13, Cox6a2, Atp2b1, Cox8b, Rps7-ps20, Sdf4, Coq3, Tnfsf12, Kcna2, Acta1, Ugp2, Rpl35a, Ltap1,
Brox, Nnt, Tgm2, Serping1, Fgl2, Usf2, Sparcl1, Nptn, Pitrm1, Park7, Ccl2, Dlat, Wbp1l, LOC120101643, Eif5, Psma2, Mif, Cdv3l1, Txnip, Bsg, Slc4a1ap, Tm9sf2, Nek7, Acat1, Hadhb,
Eif4e, Fhl1, Psmb3, Wdr1, Irf7, Dnajc15, Ctla2a, Vdac3, Dapk1, Akt2, Smim7, Mgat4b, Ubqln4, H1f0, Lyz2, Spop, Ifit3, C1qc, Gripap1, Cpt2, Dph3, Fmc1, Txn1, Mrpl28, Ndufb8,
Tacr1, Cdkn1a, Xirp1, Me3, Timp4, Hrg, Tspan12, Lgals3bp, Timm10, Depp1, Rps17, Pnpla2, Cavin2, Stau2, Tpm1, Rsl1d1, Dyrk2, Cox18, Snx5, Ccdc80, Sat2, Psmd11, Tsc22d3, Dync1li2, Cox5a,
Ppp1r3c, Pdk4, Fam162a, Hnrnpk, Cpt1b, Tmem252, Ndufs2, Psme4, Rnase4, Mrpl4, Sdhd, Sult1a1, Alkbh3, Atp5po, Mmp14, Tob2, Polr2f, Stmn1, Luc7l2, Tap1, Tmem134, Eif5b-ps1, C1h11orf58, Chpt1, Psmc2,
Rbis, Vdac2, RT1-DMb, Phlda1, Ddit4l, Mtarc2, Cops2, Adprhl1, Myh11, Ccl6, Cisd3, Acadvl, Cd74, Pts, C7h8orf82, Nlgn2, Fbxw5, Ccng1, Ndufa5, Atf3, Selenoh, Tprg1l, Furin, Sts, Gclm,
Psmb9, Nit2, Slc29a1, Ankrd10, Fabp4, Csnk1d, Anapc2, Ifngr1, Ndufb10, Fgf9, Mtus1, Dus1l, Eif3h, Ehd1, Cmbl, Csrp3, Obscn, Pdlim3, Lgals3, Popdc2, Fh, Prdx1, Ppfibp1, Ckm, Lmcd1,
Anxa5, RGD1564906, Tpt1, Urod, Alas1, Rps20, Ndufb7, Crat, Myl3, Flna, Cog2, Lrpprc, Chchd3, Tgoln2, Pecr, Rpl39, Hspe1, Ctss, Atp5f1a, Abi3bp, Clic5, Dsp, Ybx1, Cct2, Ldha,
Mcrip2, Nomo1, Pxmp2, Mdh1, Tmem150a, Afg3l2, Ehd4, Chordc1, Bag3, Lamp1, Tfam, Laptm4b, Col6a3, Sesn1, Ivd, Os9, Lrg1, Vps25, Morc3, Slc25a3, Plat, Tln1, Cox17, Coq10a, Psmb4,
Chkb, Usp18, C1qa, Bcap31, Macroh2a1

Down-regulated or lower (295):
Acadl, Acadm, Ackr3, Acsl1, Actn2, Adam15, Adamts1, Adra1b, Ak3, Akr1b1, Alas2, Ammecr1l, Anp32a, Anp32e, Apln, Apoo, Araf, Arf5, Arid2, Asic3, Atad1, Atp1b1, Atp5f1d, Atp5mc1, Atp5mc2,
Atp5pb, Babam2, Bach1, Bag2, Bola1, Btbd1, C13h1orf115, C18h18orf32, C1qbp, C20h6orf136, Calm3, Canx, Casq1, Casq2, Cav1, Cavin1, Cavin3, Cbx6, Ccdc47, Ccnd2, Cd36, Cd48, Cdc42, Cept1, Chst10,
Ciapin1, Cidea, Cipc, Cisd1, Clcn1, Clic2, Cltc, Cnot10, Coa5, Col2a1, Col4a1, Cox10, Cox7a2l, Cpd, Cs, Csde1, Cstb, Cul3, Cxxc5, Cyb5a, Ddx6, Dennd5a, Dmrt2, Dock9, Dram2,
Dusp7, Echs1, Eci3, Eef1b2, Efnb3, Emc2, Faap24, Fbxo9, Fech, Fhl2, Fos, G0s2, Gatad2b, Gdi2, Gja1, Gpc1, Grn, Gypc, Hand1, Hhatl, Hmga2, Hprt1, Hrc, Hspb7, Hspb8,
Ibsp, Id1, Id3, Idh3a, Ier2, Igfbp5, Inpp5f, Iqsec2, Irx4, Isca1, Isg20l1, Itga7, Itm2c, Jtb, Junb, Jup, Kank1, Kansl2, Kansl3, Kcnt1, Kctd6, Kdelr1, Klf4, Kmt2b, Kmt5a,
Lamp2, Larp4b, Ldb3, Lix1l, LOC100125365, LOC690109, Ltbp4, Lypla2, Lzts2, Mag, Marchf6, Mbd3, Micos10, Mlip, Mmp15, Mpc1, Mrpl11, Mrpl17, Mrpl9, Mrps12, Mrps16, Mrps24, Mrps35, Mrps5, Msl2,
Myadm, Myadml2, Mybpc3, Mylk3, Nap1l4, Napa, Ndfip1, Ndufaf8, Ndufb11, Ndufb5, Ndufs7, Nme2, Nr0b2, Nrep, Oxa1l, P4hb, Pabir1, Pacc1, Pacsin3, Paf1, Palm2akap2, Paqr6, Pcmtd2, Pcolce, Pcsk6,
Pcsk7, Pde4b, Pdia3, Pdlim1, Penk, Perp, Pgam1, Pgap6, Phb2, Phospho1, Pip5k1c, Pkdcc, Pklr, Plaa, Plekhb2, Plk2, Plpp3, Pole4, Ppif, Ppp1r18, Ppp2ca, Ppp2r1b, Prc1, Prdx2, Prp2,
Prph, Psma4, Psme1, Ptgr2, Ptpn11, Pttg1ip, Pyroxd2, Rab11b, Rapgef5, Rarres2, Rbpms2, Rcan2, Rere, Retsat, RGD1561181, Rgs5, Rhoa, Rhoc, Rhot1, Rnasek, Rnf10, Rock2, Rpl10, Rpl6, Rpp14,
Rps10, Rps11, Rtl8a, S100a13, S100a16, Selenop, Sert1, Sh3bgr, Slc25a20, Slc25a4, Slc2a4, Slc35f5, Slc38a2, Sln, Smpd1, Snx3, Sod2, Sox18, Sparc, Srrm2, Stt3b, Sub1, Suclg1, Swi5, Sypl1,
Taf4, Tagln2, Tcea3, Tcf4, Tfrc, Thada, Timm17a, Timm8a1, Tjp1, Tmcc2, Tmed10, Tmem126a, Tmem147, Tmem256, Tmem38a, Tmem50b, Tmem65, Tmpo, Tnni3, Tns1, Top1, Tpd52l1, Tpm4, Trim72, Tsen34,
Tspan3, Ttc13, Tuba1b, Tubb4b, Ube2b, Ube2r2, Ubl4a, Uqcc2, Uqcrc2, Uqcrh, Use1, Usp28, Usp5, Vegfa, Vim, Wbp2, Ywhag, Zbtb7a, Zeb1, Zfp36l1

Gene list: Gallamine Triethiodide-2.5 mg/kg in Saline-Rat-Heart-5d
